# BRD-A45498368_WYE-125132_MCF7_24_h_1.11_um

Organism: Homo sapiens
Source: Harmonizome dataset LINCS L1000 CMAP Signatures of Differentially Expressed Genes for Small Molecules
Set type: small molecule perturbation
Association: gene-small molecule associations by differential expression of gene following small molecule perturbation
Measurement: gene expression by L1000 assay

Increased expression (142):
- ECHDC2 (enoyl-CoA hydratase domain containing 2)
- MX2 (MX dynamin like GTPase 2)
- SLC38A2 (solute carrier family 38 member 2)
- DUSP1 (dual specificity phosphatase 1)
- MTA1 (metastasis associated 1)
- CDK5RAP3 (CDK5 regulatory subunit associated protein 3)
- RPL36 (ribosomal protein L36)
- KIZ (kizuna centrosomal protein)
- MT1F (metallothionein 1F)
- ERBB3 (erb-b2 receptor tyrosine kinase 3)
- NBR1 (NBR1 autophagy cargo receptor)
- CAMLG (calcium modulating ligand)
- VCAN (versican)
- GOLGA8B (golgin A8 family member B)
- H1-0 (H1.0 linker histone)
- MAL (mal, T cell differentiation protein (MAL blood group))
- H2AC8 (H2A clustered histone 8)
- CCNG1 (cyclin G1)
- IFITM1 (interferon induced transmembrane protein 1)
- LETMD1 (LETM1 domain containing 1)
- OGT (O-linked N-acetylglucosamine (GlcNAc) transferase)
- LOC399491
- CDC50B (cell division cycle 50 P4-ATPase accessory subunit B)
- NDRG1 (N-myc downstream regulated 1)
- CP (ceruloplasmin)
- ABCC5 (ATP binding cassette subfamily C member 5)
- NOP53 (NOP53 ribosome biogenesis factor)
- SPATA20 (spermatogenesis associated 20)
- POLR1D (RNA polymerase I and III subunit D)
- ST13 (ST13 Hsp70 interacting protein)
- NUPR1 (nuclear protein 1, transcriptional regulator)
- MT1X (metallothionein 1X)
- CTDSP2 (CTD small phosphatase 2)
- MAFB (MAF bZIP transcription factor B)
- SELENOP (selenoprotein P)
- TCFL5 (transcription factor like 5)
- HSD17B11 (hydroxysteroid 17-beta dehydrogenase 11)
- BEX3 (brain expressed X-linked 3)
- HBP1 (HMG-box transcription factor 1)
- SNHG32 (small nucleolar RNA host gene 32)
- SPSB3 (splA/ryanodine receptor domain and SOCS box containing 3)
- TSC22D3 (TSC22 domain family member 3)
- IMPDH2 (inosine monophosphate dehydrogenase 2)
- TBX3 (T-box transcription factor 3)
- EFNA1 (ephrin A1)
- PLCB4 (phospholipase C beta 4)
- SMYD2 (SET and MYND domain containing 2)
- PIK3IP1 (phosphoinositide-3-kinase interacting protein 1)
- PCMTD2 (protein-L-isoaspartate (D-aspartate) O-methyltransferase domain containing 2)
- RALGDS (ral guanine nucleotide dissociation stimulator)
- MARCKSL1 (MARCKS like 1)
- TPP1 (tripeptidyl peptidase 1)
- ENSA (endosulfine alpha)
- OPTN (optineurin)
- CIRBP (cold inducible RNA binding protein)
- RNASET2 (ribonuclease T2)
- ZNF277 (zinc finger protein 277)
- IGF1R (insulin like growth factor 1 receptor)
- CALCOCO1 (calcium binding and coiled-coil domain 1)
- RRAGC (Ras related GTP binding C)
- RPS14P3 (ribosomal protein S14 pseudogene 3)
- TOMM20 (translocase of outer mitochondrial membrane 20)
- ANXA4 (annexin A4)
- RAB40B (RAB40B, member RAS oncogene family)
- ST6GALNAC2 (ST6 N-acetylgalactosaminide alpha-2,6-sialyltransferase 2)
- HOOK2 (hook microtubule tethering protein 2)
- WDR45 (WD repeat domain 45)
- HSPA6 (heat shock protein family A (Hsp70) member 6)
- FXR1 (FMR1 autosomal homolog 1)
- FOXO3 (forkhead box O3)
- GOLGA8A (golgin A8 family member A)
- SYF2 (SYF2 pre-mRNA splicing factor)
- LAMP2 (lysosome associated membrane protein 2)
- ADAM28 (ADAM metallopeptidase domain 28)
- PCBP2 (poly(rC) binding protein 2)
- 1060P11.3
- PLK2 (polo like kinase 2)
- RND3 (Rho family GTPase 3)
- NSA2 (NSA2 ribosome biogenesis factor)
- GATA3 (GATA binding protein 3)
- CDK19 (cyclin dependent kinase 19)
- RAP1GAP (RAP1 GTPase activating protein)
- KLHL24 (kelch like family member 24)
- SOX4 (SRY-box transcription factor 4)
- FOS (Fos proto-oncogene, AP-1 transcription factor subunit)
- EVL (Enah/Vasp-like)
- CAST (calpastatin)
- TNFSF10 (TNF superfamily member 10)
- MXI1 (MAX interactor 1, dimerization protein)
- SCYL3 (SCY1 like pseudokinase 3)
- SMAD3 (SMAD family member 3)
- IGBP1 (immunoglobulin binding protein 1)
- GPNMB (glycoprotein nmb)
- ATP9A (ATPase phospholipid transporting 9A)
- MCL1 (MCL1 apoptosis regulator, BCL2 family member)
- GBP2 (guanylate binding protein 2)
- AHR (aryl hydrocarbon receptor)
- MARCKS (myristoylated alanine rich protein kinase C substrate)
- ANKRA2 (ankyrin repeat family A member 2)
- VPS13C (vacuolar protein sorting 13 homolog C)
- RPL31 (ribosomal protein L31)
- H2AC6 (H2A clustered histone 6)
- H2AC25 (H2A clustered histone 25)
- EIF3F (eukaryotic translation initiation factor 3 subunit F)
- IRF6 (interferon regulatory factor 6)
- MTUS1 (microtubule associated scaffold protein 1)
- DSP (desmoplakin)
- UTP14A (UTP14A small subunit processome component)
- PIGP (phosphatidylinositol glycan anchor biosynthesis class P)
- GRN (granulin precursor)
- VAT1 (vesicle amine transport 1)
- GPR137B (G protein-coupled receptor 137B)
- ANXA1 (annexin A1)
- CHN1 (chimerin 1)
- CCNG2 (cyclin G2)
- SH3YL1 (SH3 and SYLF domain containing 1)
- PTEN (phosphatase and tensin homolog)
- ZNF91 (zinc finger protein 91)
- GABARAP (GABA type A receptor-associated protein)
- EIF3L (eukaryotic translation initiation factor 3 subunit L)
- PTPRO (protein tyrosine phosphatase receptor type O)
- PKD1P1 (polycystin 1, transient receptor potential channel interacting pseudogene 1)
- HNMT (histamine N-methyltransferase)
- PAN2 (poly(A) specific ribonuclease subunit PAN2)
- ACKR3 (atypical chemokine receptor 3)
- EIF4B (eukaryotic translation initiation factor 4B)
- EIF3E (eukaryotic translation initiation factor 3 subunit E)
- YPEL5 (yippee like 5)
- PNRC1 (proline rich nuclear receptor coactivator 1)
- CRISP3 (cysteine rich secretory protein 3)
- BCL6 (BCL6 transcription repressor)
- FOXO4 (forkhead box O4)
- NEAT1 (nuclear paraspeckle assembly transcript 1)
- EIF2D (eukaryotic translation initiation factor 2D)
- TXNIP (thioredoxin interacting protein)
- GCC2 (GRIP and coiled-coil domain containing 2)
- RPS11 (ribosomal protein S11)
- EIF3D (eukaryotic translation initiation factor 3 subunit D)
- MYC (MYC proto-oncogene, bHLH transcription factor)
- ICA1 (islet cell autoantigen 1)
- SERPINB1 (serpin family B member 1)
- KDM3A (lysine demethylase 3A)

Decreased expression (85):
- ACLY (ATP citrate lyase)
- ACOT7 (acyl-CoA thioesterase 7)
- ADRB2 (adrenoceptor beta 2)
- AK1 (adenylate kinase 1)
- AK4 (adenylate kinase 4)
- ALDOC (aldolase, fructose-bisphosphate C)
- ATAD2 (ATPase family AAA domain containing 2)
- BIRC5 (baculoviral IAP repeat containing 5)
- BRCA1 (BRCA1 DNA repair associated)
- CCNA2 (cyclin A2)
- CCND3 (cyclin D3)
- CCNE2 (cyclin E2)
- CDC6 (cell division cycle 6)
- DHCR24 (24-dehydrocholesterol reductase)
- DHCR7 (7-dehydrocholesterol reductase)
- DNAJC9 (DnaJ heat shock protein family (Hsp40) member C9)
- DSCC1 (DNA replication and sister chromatid cohesion 1)
- DTL (denticleless E3 ubiquitin protein ligase adapter)
- EBP (EBP cholestenol delta-isomerase)
- EMP3 (epithelial membrane protein 3 (MAM blood group))
- ENO1 (enolase 1)
- EREG (epiregulin)
- EZR (ezrin)
- FABP5 (fatty acid binding protein 5)
- FABP7 (fatty acid binding protein 7)
- FASN (fatty acid synthase)
- FEN1 (flap structure-specific endonuclease 1)
- GALE (UDP-galactose-4-epimerase)
- GINS1 (GINS complex subunit 1)
- GINS2 (GINS complex subunit 2)
- GLIPR1 (GLI pathogenesis related 1)
- H2AX (H2A.X variant histone)
- HAT1 (histone acetyltransferase 1)
- HMGA2 (high mobility group AT-hook 2)
- HMGB1 (high mobility group box 1)
- HNRNPAB (heterogeneous nuclear ribonucleoprotein A/B)
- HOPX (HOP homeobox)
- HSPA14 (heat shock protein family A (Hsp70) member 14)
- KPNA2 (karyopherin subunit alpha 2)
- LPL (lipoprotein lipase)
- LRRC59 (leucine rich repeat containing 59)
- LTF (lactotransferrin)
- MALL (mal, T cell differentiation protein like)
- MCM10 (minichromosome maintenance 10 replication initiation factor)
- MCM4 (minichromosome maintenance complex component 4)
- MCM5 (minichromosome maintenance complex component 5)
- MELK (maternal embryonic leucine zipper kinase)
- MRPL12 (mitochondrial ribosomal protein L12)
- MRTO4 (MRT4 homolog, ribosome maturation factor)
- MSMO1 (methylsterol monooxygenase 1)
- MYBL2 (MYB proto-oncogene like 2)
- NAV3 (neuron navigator 3)
- NES (nestin)
- NPR3 (natriuretic peptide receptor 3)
- ODC1 (ornithine decarboxylase 1)
- P3H2 (prolyl 3-hydroxylase 2)
- PCNA (proliferating cell nuclear antigen)
- PEG10 (paternally expressed 10)
- PGC (progastricsin)
- PHGDH (phosphoglycerate dehydrogenase)
- PNP (purine nucleoside phosphorylase)
- POLE2 (DNA polymerase epsilon 2, accessory subunit)
- PRDX1 (peroxiredoxin 1)
- PSMC3 (proteasome 26S subunit, ATPase 3)
- PSMD8 (proteasome 26S subunit, non-ATPase 8)
- PTGDS (prostaglandin D2 synthase)
- RAB5IF (RAB5 interacting factor)
- RCAN1 (regulator of calcineurin 1)
- RFC2 (replication factor C subunit 2)
- RRM1 (ribonucleotide reductase catalytic subunit M1)
- RRM2 (ribonucleotide reductase regulatory subunit M2)
- SCD (stearoyl-CoA desaturase)
- SLC52A2 (solute carrier family 52 member 2)
- SLC7A5 (solute carrier family 7 member 5)
- SMCO4 (single-pass membrane protein with coiled-coil domains 4)
- SQLE (squalene epoxidase)
- TCL1A (TCL1 family AKT coactivator A)
- TFRC (transferrin receptor)
- TIMELESS (timeless circadian regulator)
- TK1 (thymidine kinase 1)
- TUBA4A (tubulin alpha 4a)
- TUBB (tubulin beta class I)
- TUBB6 (tubulin beta 6 class V)
- TUBG1 (tubulin gamma 1)
- ZWINT (ZW10 interacting kinetochore protein)
